Organism: Homo sapiens
Source: Enrichr library HDSigDB Human 2021
Set type: gene signatures collected for Huntington's disease research
Resource: https://www.hdinhd.org/

Genes (182):
TMED10, SPOP, YWHAB, RBIS, PFN2, TXNDC5, TSN, SREK1IP1, TBCA, CFAP36, CIBAR1, RPF2, PSMA1, MORN2, BTF3, UBE2D2, BCAP29, EXOSC9, THYN1, TMEM218, SEH1L, DPY30, DRG1, SAP18, ANP32B,
NIPSNAP1, THOC3, ATP6V1C1, DRAM2, MEMO1, BFAR, IFTAP, PRDX3, RAN, CRBN, TAF9B, ZFP37, CFDP1, CCDC122, ACTR6, GLRX3, NDUFAF1, STARD7, ACAT1, HNMT, NAE1, FGF13, ARB2A, THAP12, SLC25A17,
YIPF4, UFSP2, ATG10, MRPL48, EXTL2, TXNDC17, ETFDH, SERPINB6, CFL2, IFT74, EIF2S2, RAD23B, PNRC2, ECI2, TCEAL8, SPRYD7, SAR1A, RAB2A, SYAP1, YWHAE, EIF3M, ARL6IP1, C1QBP, TPGS2, TSR2,
GNPDA2, SDCCAG8, TMED7-TICAM2, H3-3A, LSM6, CRLS1, LYRM1, MTX2, THUMPD3-AS1, OSTM1, JKAMP, CEPT1, POLR2D, HIGD1A, BRMS1L, RPP30, BET1, RRAGC, VPS26A, SERP1, MAD2L1, ACOT9, ARL8B, CDC42, GTF3C6,
DMAC2L, ANP32A, SSBP1, VAPA, FAM204A, H3-5, GNB1, TMEM167B, AP3M1, GGH, GMPR2, RRAGA, TM2D1, MGAT2, RWDD2B, COPS4, ANP32D, DNAJB9, DARS1, HPRT1, ETFA, CMPK1, UMAD1, ASNSD1, TMX1,
TTC33, NSMCE4A, NPM1, PPIL3, SIRAL2, PHYHIPL, GDI2, ARL14EP, SMU1, MIPEP, PDCD10, FUNDC2, RAB5A, SKP1, RAC1, NGLY1, AMFR, DYNLT3, APOOL, TMED7, CMC1, KIFBP, RPL15, HMGB1, GDPGP1,
TIPRL, ZC4H2, BORCS7, ANP32CP, NAA20, CHMP2B, CISD2, YAF2, ZFAND6, ZNF639, IK, TPD52, ZNF471, KDM1A, ANKRD49, METTL5, ZFAND5, ICA1, WDR77, DYNLT2B, SNX2, CLVS2, FEZ1, CCDC126, EIF3E,
BRCC3, RFK, UBE2E2, RCN2, CCNDBP1, LRRC42, MED19

Gene set: Striatum RNA M45 Module (Darkorange2) PMID26900923
Study: PMID:26900923
